NANOG
Homo sapiens, Harmonizome dataset LINCS L1000 CMAP CRISPR Knockout Consensus Signatures

Nanog homeobox.  (NCBI Entrez Gene Database, 79923)

Link: https://ncbi.nlm.nih.gov/gene/79923
Set type: gene perturbation
Association: gene-gene associations by differential expression of gene A following perturbation of gene B
Measurement: gene expression by L1000 assay

Increased expression (250):
HACD3, MBOAT7, LGALS3BP, IFI44L, NID1, SLC6A14, ID1, CXCL10, TNFSF10, CAST, TRIM22, IFI44, NR2F2, TNC, HLA-DQA1, ANXA10, OXA1L, VCL, CA2, SNX7, NCK1, MXRA5, MACF1, RNF128, PLS1,
GBP1, ITPRID2, CYP4B1, PXDN, CCN2, MYO1B, SIRT3, CYP2J2, PBX3, OASL, SRSF1, SPON1, KIF14, ACTG2, DMD, PRNP, DHRS3, MPZL2, TBX2, FCGBP, MX2, IFIT1, GNAS, KDM5D, FN1,
IFRD2, RNF130, DUOX2, MYOF, SVIL, SST, TNNT1, MOXD1, GPM6B, LAMA4, RSAD2, PTGER4, INHBB, CCNB1, SH2B3, TAOK3, ASAP1, IGF2BP3, SPARC, CAMK2N1, SALL1, COL6A1, XAF1, RGS5, ADORA2B,
GOLGA8A, FNBP1, FILIP1L, RBM47, IFIT3, SEC14L1, CD93, CLEC2B, RIGI, ATP2A2, THOC2, ZKSCAN1, CD40, SPATS2L, TOMM20, ZMIZ1, HELZ, MX1, OLFML2A, CXADR, DHRS9, SAMD9, CD302, CX3CL1, IFI16,
F2RL1, TLE4, EDNRB, SPOCK2, RBMS1, MAN2A1, GOLGA8H, COL5A2, MLXIP, TFDP1, ID3, RSRP1, PABPC4, OAS1, CREB3L2, NES, LPP, OAS2, PJA2, TACC1, PMP22, FOXF1, FNDC3B, COL4A2, ADAM28,
SOBP, MUC2, TMEM47, GAB2, RHOBTB3, MTUS1, BST2, C3, ME2, TIMP1, ZMYND8, GNA13, CXCL9, TFF1, GLUL, PRKCA, ZC3HAV1, ZEB1, LY6E, SOX4, SRSF4, LAMB1, SNX1, EXOC5, STX16,
CARM1, JAM3, IL13RA2, GTF2H2B, OPHN1, POLG2, SERPINB4, FAM3C, DDX60, LRRFIP1, BPTF, POSTN, COG7, PTCH1, CTSS, CSNK1E, TMEM176B, DOCK4, NEBL, PADI2, ACTA2, SCRIB, PALLD, SFTPB, OAS3,
HHEX, ERAP2, ITGA6, CEACAM5, WEE1, CANT1, LMO2, SCCPDH, SAMD4A, KDR, PTPRN2, SULT1A1, DPYSL3, DPYD, TESC, ANXA2, TNFAIP2, GBP2, ERBIN, DENND3, UGT2B17, ARMCX3, RAB11FIP1, HSD17B6, PKIA,
CFI, SPEN, RHOF, VAMP1, SCPEP1, ITGA3, MTERF3, LPXN, FBP1, ISG15, TPBG, GRB10, SAMHD1, FDX1, PUM1, CSDE1, BAG3, NR2F1, CXCR4, FAM120A, FZD2, RGS4, FSTL1, SDC2, TLR2,
SULT1A2, SP100, CLDND1, MID1, RBM26, DUSP4, NUP85, ATP6V1A, CALD1, PGGHG, TNFRSF21, ABHD2, ITGA2, WSB1, GPRC5A, SEL1L, ZG16, PSCA, PPWD1, CFD, HNMT, CCL14, RASA4, ATP11B, CCNG1

Decreased expression (249):
RNPS1, S100A8, TARP, CCL20, S100A9, TXNDC9, CSTA, G6PD, CST3, CRYAB, ZBTB18, DEPTOR, SLC1A1, TBC1D31, CLGN, RAPSN, CPB1, ME1, POMZP3, APMAP, HDDC2, MTCL1, F13A1, NEFH, JUNB,
KRT14, PENK, CHI3L2, TSPYL5, CENPU, PCOLCE2, C1orf115, LTF, STEAP1, DLK1, PLBD1, AKR1C3, ITGAE, ACSM3, MSRB1, GRIA2, TRAPPC2L, DYRK3, S100A7, CYP1B1, ZNF410, FCER1A, RNASE1, G3BP1, SOX9,
PRR5, COMP, PDZK1, BASP1, TSPO, CYTL1, FGFR1, SCRG1, PIP, MTMR2, CRIP1, GNG11, NNMT, CHMP4A, SYNE1, GPX3, ELN, GLS, MMP9, RABAC1, ANO10, POLR2I, CASP3, TPSAB1, CXCL12,
NIBAN1, TNFAIP6, ACAT2, MLF1, PAK1IP1, CIAO3, MRPS28, ELOB, DSG2, SF3B5, PMVK, TRAPPC3, BTG2, KRAS, EPHX1, SPRR1B, JMJD6, H2AC8, GALNT1, PCLO, S100A4, HAT1, PPP2R3C, POLE2, ABHD6,
RAB11FIP5, CCNB2, METTL1, CEP76, H2BC12, BCL7B, CNPPD1, RPS5, CCL4, GTF3A, LYRM4, SOCS5, FAM110B, LGR5, POLB, PPP1R3C, PRSS21, TUBA4A, NDUFA9, UBE2I, SFN, SLC26A2, NPR3, ZIC1, GBA1LP,
CST6, TSKU, GPSM2, AMD1, HAX1, POLR2G, STK32B, KAZN, MRPS2, DGKZ, PPM1H, GAL, XCL1, CCDC92, GPX7, RAD23B, HOXC10, UFD1, GOLT1B, RETREG3, BTF3P11, SAC3D1, PYCR1, RANBP1, IDI1,
ORC5, NBAS, NAV3, RGS1, CCNF, CRY1, ATG101, AGA, G0S2, HMGCS1, TENT5C, NSDHL, TSPAN4, ZNF532, KCNE4, PHYH, PPIE, MED7, CRYM, EIF6, TIMP4, HBS1L, KCNK3, NGRN, NXT1,
SLC7A8, AKR1C2, SLC25A13, RALY, QTMAN, PKP1, MIPEP, ACTL6A, SNRPG, MAGOHB, PKM, ERCC1, CHN2, NYNRIN, CCL18, RAB8A, SCGB2A2, LCN2, MED21, POP4, SRRM2, NELFB, TBL3, KRT10, ABCA3,
COQ8A, TECR, ORC4, WWOX, NUPR1, TBC1D9, AZGP1, COX7A1, ZNF423, TUBB2A, TYRP1, POLR2D, TUFT1, CLEC3B, HSD17B10, EREG, YTHDF1, MYNN, SF3B4, COMMD9, CEACAM8, PSMA6, ADRA2A, ACKR1, SAMM50,
CYB5A, CRCT1, PGM3, TSPYL1, RPS26, LSM2, IFT20, SLC18A1, PSPH, ATP6V0C, NDUFS6, TPI1, CST7, SLC38A6, PSMB3, RHOD, SKIC8, UQCR10, MAZ, ODC1, CIDEA, VEGFC, CRISP3, SLC48A1
